Gene set: Alvimopan
Species: Homo sapiens
Database: Enrichr library Proteomics Drug Atlas 2023
Set type: proteins whose abundance changes after treatment with a compound
Resource: https://www.nature.com/articles/s41587-022-01539-0

Up-regulated or higher (144):
TFPT, H3C1, NEIL3, BRK1, CRAT, SAC3D1, POLR3K, EEF2KMT, CDC42EP2, TMEM98, GALNT18, KRT222, PRXL2A, USP19, TOPORS, BHLHA15, GALNT4, MKX, PCGF3, FBXW9, APOB, NADK2, FAM135A, RUNX3, NECTIN3,
TMEM94, ZNF239, EXPH5, ACVR2A, TSPAN4, NCOR1, TOMM5, UBE2G2, SLC25A38, ZNF160, PTP4A2, HELQ, FMNL1, CCSER2, SGSM1, CETN1, KLHL23, EEPD1, CPTP, RNF26, BHLHE40, SLC7A6, CSNK1G3, STK17A, RPS26,
PJA1, CLIC6, NABP1, CASP9, TIMM17B, PKHD1L1, HOXB9, KLHL25, LRP11, SLC25A37, SATB1, FASTK, TMPO, AXIN1, HBS1L, MRPS18C, GEN1, COL2A1, TTC3, OTUD3, SORT1, RNF5, GRTP1, QPCTL, MID1IP1,
MINDY2, RPGR, DENND2D, STMN2, RBMS1, PCLO, ENC1, ACTL8, LMF2, TMEM64, PROSER3, SIMC1, CACNB3, PKNOX1, SYTL1, SFR1, PLD1, ZCCHC10, KIF18B, SLC6A8, FGA, HNRNPU, GPD1, NDUFAB1, CUL9,
CTDSP1, RIPK4, DAPK1, SELENOT, FSTL3, COMMD6, NAAA, ZNF646, IMMT, ENO1, ZNF200, ZNF267, SPOPL, BACE2, SYN2, TET1, HOXA10, ZNF711, CDKN1B, FGG, XTBD1, RMND5B, KAT6B, RGN, TMCO4,
RNF170, EIF4EBP2, NUDT14, SNX25, GXYLT1, TGFBR1, RPL26, ERCC6L2, TLE1, PPP2R5C, HPCAL4, TTC39A, CMPK2, ARL13B, PDGFC, LYSMD1, MRPL21, LNX2, ABCA7

Down-regulated or lower (147):
SLC2A3 PLK2 FAM110C SRCIN1 ASTE1 SERINC3 HBB ATF3 MKNK2 RPAIN PPP1R15A ZFAND2A TMEM59 TRMO TAF1D CD22 CTSL HEXIM2 SENP7 OPHN1 KIFC3 PDCD7 ITM2B CEP70 TMEM97
GPANK1 CLCN3 DCHS2 UGCG BTBD7 ZC3H12C FAM171B CAMKMT ABCD1 GRAMD2B LRRC58 DCAF15 ASAP3 GIGYF1 SHANK2 PIM1 MAP2 MACC1 KLF2 ETS1 DFFB OSGIN1 FTL SMIM26 UVRAG
KMT2B CD58 ZNF581 AXIN2 SGSH ALOXE3 LRP1 ZNF142 F13A1 HERPUD1 ZNF729 BMERB1 SLC25A39 KBTBD8 TIMP1 ATP8B1 PLEK NRBF2 NMNAT3 VAV1 SHC4 ZER1 ABHD3 EEF1AKMT4-ECE2 UPP1
RPS28 AMOT MIDN SPNS1 EPOP NFE2L2 AUNIP USP43 NDFIP1 PDP2 LEPROTL1 ZNF600 TMOD2 TMEM62 MED30 OLFML3 NLGN2 RNF111 HPS4 ADCY10 DSTYK IP6K2 CREB3L2 TMEM39A HIF1A
FTH1 VWDE RNF17 LCOR SAXO6 SIPA1L2 ATP8B2 SKIL TMLHE RELT RAB6D KMT5C SERPINE1 GGPS1 ZBTB6 PHF1 TMEM184A SLC12A4 BSDC1 MCFD2 DDIT4 MITD1 UBXN2A SEPHS2 TMEM179B
ZNF205 SHROOM1 CPLANE1 AZIN1 CCDC102A DPY30 MTMR10 TLL2 ZNF460 PPP2R3C ZNF655 TNFRSF21 SUCO ZNF503 PXMP4 ZNF224 MTERF2 SLC2A13 CNTN1 PCBD2 NTN1 HMCN1
